Organism: Homo sapiens
Source: Harmonizome dataset CM4AI KOLF21J CRISPRi Gene Perturbation Atlas
Set type: gene perturbation
Association: gene-gene perturbation associations by differential expression of gene A following perturbation of gene B
Measurement: gene expression by RNA-seq

Increased expression (266):
RSPO3, VEGFD, BTN1A1, COL9A2, PCDHB11, SPATS1, ITK, KIAA2012, FUT6, SLC11A1, PDE6C, NACA2, NPFF, LYL1, DPPA3, TAS1R1, TIMD4, IDI2, FMO2, ACKR5, HHLA2, CARD18, CD5, SRD5A2, LCN1,
CPN2, ZPLD1, ACP4, GREM1, CD274, TMEM156, RGS8, IL2RA, OLFM4, CHRNG, SLC25A41, SIGLEC1, LYVE1, LAX1, PCDHGB3, FABP1, ANKRD22, OR1I1, SLC5A1, PI16, SSTR5, DIRAS3, MYOM3, SOWAHB, GPT,
LGI1, HBM, CRYGA, DDN, TAS2R19, TSHZ1, AIPL1, THEMIS, F9, UMODL1, MYOM2, SP7, THRSP, CXCL2, CYP4F12, GNAT3, TDRD6, TDRD9, EDDM3A, TMEM71, GLRA3, DHRS1, LOC124906892, H2BC3, ANGPTL8,
H3-5, PLG, OR2T8, SLC2A5, SMPX, GRAP, ARMCX5-GPRASP2, UGT2B7, GARIN1A, TEX55, MAJIN, COXFA4L3, FAM240A, WASH8P, ANKRD42-DT, DEFB109B, C1orf232, CIMAP1B, SMIM45, PEAK3, SEPTIN12, HTR3C, SYT15, OR2AT4, MEOX1,
FAM78A, THPO, IL12RB1, LIPF, RLBP1, ZRANB2, FRMD7, TBX21, DMBX1, TLR1, PIWIL3, OR10C1, ASIC4, GDF7, GPR85, LRRC73, SAMD11, ALG10B, RGS21, GJD2, SPDYC, COX4I2, HBE1, IGFALS, ERICH6B,
GML, HMGCS2, TDRD10, PKDREJ, C16orf78, CLEC4D, ALDH3B2, POU2AF1, TBC1D10C, BPIFB1, CT55, LCNL1, ZNF541, CLDN34, POF1B, AQP6, ARR3, PRSS2, HSPA1L, GLOD5, CGB7, C2CD4B, TG, SYNGR4, DLX2,
OR5H14, HOXA7, MOBP, NYX, POU4F1, GAS2L2, SFTA2, SLC17A8, ITGB7, MCCD1, VWA7, HOPX, PLA1A, C8orf89, KIAA1210, FBXO47, MLIP, PTPN20, CFAP61, LY6G6C, CLCA1, CEACAM20, MMP10, ACSM4, KRTAP8-1,
FZD1, DBX2, NNMT, ACKR1, OR1B1, ARGFX, TRPM5, TRPM8, PAGE2B, LST1, TMEM86A, PPEF2, IL17B, ZC3H11B, CLEC2A, CCDC154, KCNK4, NRSN1, PCDHGB2, EREG, CD3E, TRIM29, CIDEA, ACSL3, CIMAP2,
CCDC186, FUZ, CPQ, FKBP1A, IL10RB, CXADR, PODNL1, LIMS1, YTHDC2, TCHP, APLP2, FOXK2, CALCR, ATP8A2, EIF3M, STOML2, UBE2E1, RAB5C, TDP1, SACM1L, TMED9, TIAL1, PSORS1C1, PRAP1, HAVCR2,
RAE1, POTEJ, TACSTD2, PLEKHG7, MAGED2, NPC2, NALCN, ERVV-2, PRDM7, CUL5, CDC37, USP1, PBK, YAE1, PLPP2, DDX49, SNAPC1, TPRKB, CLU, ERMAP, FAH, PTPN11, NTF3, FIG4, MKX,
CYREN, EXT2, MPP1, MAGEH1, ARL6, RTEL1, KRTCAP2, SLC11A2, RGS16, RBBP9, TMEM255A, EFCAB13, TSSK3, EPHB1, ADAMTS13, SPDL1

Decreased expression (125):
GIPR, P2RX7, TMED6, CFAP141, NECTIN4, P2RY8, PCDHAC1, RGL4, IGF1, KCNE1, PIK3R6, TAF9B, ANKRD33, TMEM184A, RASAL3, RNASE6, ZNF358, TNFRSF19, TMC2, PXT1, WDR87, ACKR3, PRR15L, ACTL8, RAD51AP2,
AKR7L, DEFB131B, ORM2, CFAP126, RBM20, ZEB2, ADRB2, CRHR1, MBLAC1, BCAR1, HCRT, ZBTB5, IGF1R, NLK, TMEM175, GVQW3, ZBTB1, HIRIP3, CCDC59, RUNX3, ABCB5, CCDC88C, ZNF57, PAXIP1, SERPINF2,
GRIK4, DYRK2, BCL7A, TRIP10, NPAS2, SRPK2, TLE6, AOC3, NOX3, TRIM72, A1BG, PIAS4, AIMP2, FANCD2, PHETA2, ATP8B2, TGIF2, ADGRD2, COPRS, ADCY3, TNIP1, WDR46, PHC3, KYNU, AGAP5,
FRAS1, GMDS, CPNE8, WDHD1, SUMO3, ATP5F1E, TAF15, CARD14, MROH6, TREH, TSKS, VSTM1, BIRC6, AKAP13, RPS6KA1, PFKL, CEP41, CALR, NUBP2, FBXL17, STYX, BAZ1B, COMMD7, DISP1, JAG2,
PLEKHA5, RPRD2, GPR141, HYCC1, LRBA, TC2N, AP3M1, PLCB4, IL11RA, HNRNPU, ZFC3H1, CBL, PPP1R11, ALG1, SFI1, AFG1L, AXIN1, FAM114A1, TERF2IP, SH2D3A, JRK, TMEM167B, FDXR, TM7SF2, ZNRD2

Set: MARK2
MAP/microtubule affinity-regulating kinase 2. This gene encodes a member of the Par-1 family of serine/threonine protein kinases. The protein is an important regulator of cell polarity in epithelial and neuronal cells, and also controls the stability of microtubules through phosphorylation and inactivation of several microtubule-associating proteins. The protein localizes to cell membranes. Multiple transcript variants encoding different isoforms have been found for this gene. [provided by RefSeq, Jul 2009] (NCBI Entrez Gene Database, 2011)
